Organism: Homo sapiens
Source: Harmonizome dataset LINCS L1000 CMAP Signatures of Differentially Expressed Genes for Small Molecules
Set type: small molecule perturbation
Association: gene-small molecule associations by differential expression of gene following small molecule perturbation
Measurement: gene expression by L1000 assay

Increased expression (49):
MBOAT7, CD163, TCTA, ADM, SPRED2, ENO1, G6PD, SLC6A8, CLCA2, B4GALT5, SLC1A3, EXPH5, HBB, SCGB1D2, NT5DC2, GJA1, COL3A1, FASN, ALDH3A2, HOPX, CA12, S100A8, UGP2, IL4R, SHROOM2,
DUSP2, IGL, EPN2, ELOVL5, ALOX5AP, CA1, 1060P11.3, SLC2A5, C1QB, GLUL, CP, TSC22D3, VSIG4, GFAP, MAOA, RGCC, ABLIM1, EGFR, IMPA2, HILPDA, RNASE1, GPM6A, AQP3, S100A9

Decreased expression (73):
LYZ, MYL9, GSTM3, DDC, LXN, UGCG, IGF1R, RPS11, ASS1, IL6ST, CYP1B1, ADGRG6, CXCL8, CLDN1, FABP5, C7, GDF15, PSME1, DCN, STAT3, CXCL14, RELN, GPX2, ALDOB, RBM25,
ELF1, IGFBP5, PXDN, LCN2, CFB, BUB3, TSPAN8, HOXC6, THBS2, CRYBG3, MCUR1, IFI6, ADIRF, COL14A1, KNG1, PTMA, BBX, CRISP3, TM4SF4, G0S2, GPC3, SOX9, S100P, CPVL, DKK1,
LGALS3BP, THBS1, COLEC11, LSM5, SPINK1, ALCAM, CDH2, COL9A3, FABP1, TFF1, NPDC1, CTNNAL1, PPIF, ALB, NID2, RPS27L, NPY1R, CXCL12, SRRM2, BICC1, TSPYL5, REG1A, FAM171A1

Gene set: BRD-A20126139_MEDRYSONE_HA1E_6.0_h_10.0_um
